CEACAM5
Homo sapiens, Harmonizome dataset LINCS L1000 CMAP CRISPR Knockout Consensus Signatures

carcinoembryonic antigen-related cell adhesion molecule 5. Members of the CEACAM subfamily, including CEACAM5, belong to the CEA gene family. For general information on the CEA gene family, see CEACAM1 (MIM 109770).[supplied by OMIM, Oct 2009] (NCBI Entrez Gene Database, 1048)

Link: https://ncbi.nlm.nih.gov/gene/1048
Set type: gene perturbation
Association: gene-gene associations by differential expression of gene A following perturbation of gene B
Measurement: gene expression by L1000 assay

Increased expression (250):
IFI27, ADAM10, MAP7, PROM1, KRT19, IFIT1, PTHLH, IFI44L, SERPINB2, EFHD1, IFITM1, FAR2, F2RL1, IFI6, CARMIL1, TOX, SCRG1, DLK1, MX1, TNFAIP3, TIMM22, S100P, S100A8, ISG20, HERC6,
S100A14, IFI44, CRYAB, ISG15, DKK1, FABP7, KLF9, PTGER4, MYB, CXCL8, ERAP2, PTGS2, GNAS, TRIM22, ADM, ENC1, IFIT3, CLDN7, ALDH7A1, AUTS2, KLHL24, ABLIM1, RIGI, NEBL, RSAD2,
ASS1, DOK5, OAS2, ANGPT1, GATA6, TM4SF1, UBE2L6, IFIH1, GFAP, IFIT5, FEZ1, AKR1C3, FNDC3B, PSMB8, SAT1, PITX3, STK38L, INHBA, BAALC, PDP1, ATF3, AOC1, CDKN1A, SLC15A2, IL1A,
CPD, NRCAM, CXCL3, RCAN1, FN1, IL6ST, SMURF2, ATP9A, SLC2A10, STAT3, ANXA1, PSMB9, CEMIP, PNMA2, ADD3, ID4, RELB, TUBB2A, GPR37, ZBTB10, TENT5A, GNA13, TFPI2, FOXC1, GPM6B,
KLF4, IRF1, GPM6A, HS2ST1, PELI2, PENK, YPEL5, TFDP2, ZNF165, USP18, SOX9, WASL, KDM5A, LAMP3, OAT, PTPRD, SYT11, SIPA1L1, PMAIP1, AGPS, TUBB2B, S100A9, AK4, PADI2, CALB1,
MEN1, CXCL5, REEP5, RHOBTB3, ZBTB38, LCN2, ITCH, NDRG1, GAP43, B4GALT5, ADA, SGPP1, CXCL1, TRAM1, GLUL, MAFF, EDN1, LMCD1, TJP2, HMOX1, AKAP12, NREP, ACTR2, ZIC1, HSP90AA1,
CCL14, IFI35, ACKR3, HIVEP2, EMX2, SLC12A2, SLC1A3, MARCHF6, BBX, ABAT, CNOT4, FLRT3, TAP1, RALA, PTK2B, KPNA4, GASK1B, MAGEA3, B3GNT2, LRRC17, FEM1C, TANK, AQP4, HMGCS1, CADM1,
NEDD9, TPM4, ZNF91, GALC, CLDN3, ERBB4, SAMD9, EXOC5, RTP4, SSBP2, SELE, AGT, CORO2B, CCN2, BAMBI, HTRA1, SSR3, PI3, PLSCR1, SLC27A2, HDAC9, GABRP, OLR1, MYOF, HACD1,
NCOA3, SH3GLB1, RAB14, CSRP3, KLF6, TRPS1, PLCB1, MYL12B, GRAMD2B, CEBPG, RIPK2, FHL1, PHYH, RIT1, COG5, NFAT5, TDRD7, ETHE1, CHD7, ADGRL2, COBL, ALCAM, SLC2A3, CTBS, SERPINA3,
FRMD4B, C21orf91, OAS3, CCDC6, ITM2A, RFTN1, KRT5, SORL1, RC3H2, SUGCT, EIF5, FOXG1, IL13RA2, CHI3L2, IFITM2, SNX7, FAM171A1, SLC2A5, BCAT1, IFIT2, PRKAA1, KRT23, STAT1, CRIPT, AP2B1

Decreased expression (248):
JCHAIN, FIS1, CCL19, CD320, PTGER3, PRDX2, HPGD, HLA-DPA1, PLK1, LSM5, SKIC2, NPTX2, ACSL1, CCL21, TBC1D9, CXCL9, ESR1, SPON2, LUM, OLFM1, CD40, CXCL14, PLA1A, GRB14, TMEM45A,
HERPUD1, C4BPA, GZMK, C7, IL7R, PAN2, TMX4, COPS7A, CHN1, ANXA10, CCR2, TNC, FBLN1, GTSE1, SCUBE2, LDOC1, DNAJA3, RARRES2, DEGS1, TMEM158, L1CAM, EEF1A2, SRM, RAB38, ARNT2,
TPSAB1, ASPN, GNG12, KANK2, KIF18B, PMEL, FASN, POU2AF1, WASHC4, NETO2, NMU, SLC29A1, LRRC47, CFH, CCNL2, P4HB, SPINK1, ADISSP, TCN1, ZBTB18, MET, HLA-DQA1, MLPH, PSCA, PIEZO1,
NELL2, IGF1, TGFB1I1, ACADVL, NEFH, A2M, CTSE, TROAP, ADH1B, CEBPA, NVL, SERPINF1, CDC42BPB, FAM13A, PYCARD, TMEM204, TBL1X, FOXM1, COL7A1, PPFIBP2, TGFB1, SLC17A9, BRCA1, IRF8, FLNA,
MYH11, DVL1, CNPY2, PNPLA6, PAFAH1B3, NXN, MAEA, NOC2L, ORC1, MICU2, XK, ESPL1, ZNF185, LTBP4, TACC3, ADIPOQ, CRISPLD2, ATP5F1D, HLA-DMB, EIF3B, HOXB2, DES, FGFR1, ZCCHC24, CD36,
CHRDL1, AP2M1, USP13, HOXB6, WDR13, DPT, INHBB, PACSIN2, CYP2C18, TM7SF2, GREM1, GOLGA8A, SLC6A8, INTS1, TBC1D16, BANK1, GABBR1, SLCO4A1, TGM2, CD1C, GZMA, PLN, KIF14, IL10RA, KCNK3,
LTB, HLA-DRB6, ESYT1, HLA-DQB2, KIF20A, CD209, TNS3, PRKCSH, CLEC10A, CENPB, TNS1, JADE2, PIM2, EHBP1L1, CFD, LIG1, RUFY3, EML3, ERBB3, ARG2, BIRC5, PTPN3, GBA1LP, DSG1, ADGRF5,
PLEKHA5, CDC34, IMPDH1, CST6, CIRBP, PLIN1, DDX11, GFOD3P, AKT1, GGA1, CROCCP2, NCAPD3, HCRT, EMP3, GLB1L2, SLC35E2B, THAP7, PTP4A2, NUMA1, MAZ, CCDC92, IFT81, LRCH4, SUV39H1, ITPR3,
CDK19, SPARCL1, FHOD3, CD8A, TNFRSF14, RPL10, HMG20B, KDM5D, KRT1, EFHD2, CCNF, SLURP1, RAPSN, CTSH, SNRPE, NNMT, CXCL12, ZFP36L1, PDLIM7, LEF1, SLC19A2, NBL1, SRD5A1, CDCA3, IGFBP4,
POLD1, POLE, NUP107, DNM1, THOP1, EXOSC7, ITIH5, SCARB1, OTUD3, ITGA3, CAV1, SAMM50, COL6A2, STK32B, ACP3, FGL2, NFE2L3, YTHDF2, SIGLEC15, PMCH, ICMT, BCHE, C1R
